# CPC014 NPC 24H-BRD-K32927008-10.0

Organism: Homo sapiens
Source: Enrichr library LINCS L1000 Chem Pert
Set type: genes differentially expressed after treatment with a drug or compound
Resource: https://clue.io/

Up-regulated or higher (66):
- G3BP1 (G3BP stress granule assembly factor 1)
- ZNF821 (zinc finger protein 821)
- ADRA2B (adrenoceptor alpha 2B)
- CDC14B (cell division cycle 14B)
- TAF4 (TATA-box binding protein associated factor 4)
- CCDC91 (coiled-coil domain containing 91)
- BCL10 (BCL10 immune signaling adaptor)
- ATXN1 (ataxin 1)
- ATP2B3 (ATPase plasma membrane Ca2+ transporting 3)
- DCAF11 (DDB1 and CUL4 associated factor 11)
- NR0B2 (nuclear receptor subfamily 0 group B member 2)
- UTP14A (UTP14A small subunit processome component)
- ADSL (adenylosuccinate lyase)
- MLNR (motilin receptor)
- KCNJ12 (potassium inwardly rectifying channel subfamily J member 12)
- NUDT2 (nudix hydrolase 2)
- TALDO1 (transaldolase 1)
- INHBE (inhibin subunit beta E)
- TCF12 (transcription factor 12)
- PIGF (phosphatidylinositol glycan anchor biosynthesis class F)
- TANC2 (tetratricopeptide repeat, ankyrin repeat and coiled-coil containing 2)
- ADCY9 (adenylate cyclase 9)
- HNRNPH2 (heterogeneous nuclear ribonucleoprotein H2)
- CHRD (chordin)
- DDX18 (DEAD-box helicase 18)
- MBNL1 (muscleblind like splicing regulator 1)
- TRPM3 (transient receptor potential cation channel subfamily M member 3)
- TCP11L1 (t-complex 11 like 1)
- CLCNKB (chloride voltage-gated channel Kb)
- BCKDK (branched chain keto acid dehydrogenase kinase)
- BEX4 (brain expressed X-linked 4)
- KRT19P2 (keratin 19 pseudogene 2)
- KCND3 (potassium voltage-gated channel subfamily D member 3)
- TBX10 (T-box transcription factor 10)
- APEH (acylaminoacyl-peptide hydrolase)
- OGT (O-linked N-acetylglucosamine (GlcNAc) transferase)
- IFT81 (intraflagellar transport 81)
- MRM1 (mitochondrial rRNA methyltransferase 1)
- WFDC8 (WAP four-disulfide core domain 8)
- TM2D3 (TM2 domain containing 3)
- SNRPD3 (small nuclear ribonucleoprotein D3 polypeptide)
- VIPAS39 (VPS33B interacting protein, apical-basolateral polarity regulator, spe-39 homolog)
- NPTN (neuroplastin)
- KERA (keratocan)
- PNLIPRP2 (pancreatic lipase related protein 2 (gene/pseudogene))
- CHAT (choline O-acetyltransferase)
- CUL4B (cullin 4B)
- APMAP (adipocyte plasma membrane associated protein)
- AAGAB (alpha and gamma adaptin binding protein)
- TBC1D1 (TBC1 domain family member 1)
- CCL11 (C-C motif chemokine ligand 11)
- FERMT2 (FERM domain containing kindlin 2)
- ADD3 (adducin 3)
- JPT2 (Jupiter microtubule associated homolog 2)
- MRFAP1L1 (Morf4 family associated protein 1 like 1)
- FKBP1A (FKBP prolyl isomerase 1A)
- LOX (lysyl oxidase)
- PPFIBP2 (PPFIB scaffold protein 2)
- NR0B1 (nuclear receptor subfamily 0 group B member 1)
- ARHGAP26 (Rho GTPase activating protein 26)
- AQP1 (aquaporin 1 (Colton blood group))
- CD163 (CD163 molecule)
- APRT (adenine phosphoribosyltransferase)
- ZNF83 (zinc finger protein 83)
- GFAP (glial fibrillary acidic protein)
- IPO7 (importin 7)

Down-regulated or lower (21):
- ACAT2 (acetyl-CoA acetyltransferase 2)
- ARHGAP25 (Rho GTPase activating protein 25)
- ASMT (acetylserotonin O-methyltransferase)
- BAZ1B (bromodomain adjacent to zinc finger domain 1B)
- BCLAF1 (BCL2 associated transcription factor 1)
- BNC2 (basonuclin zinc finger protein 2)
- CALM1 (calmodulin 1)
- CAMK2B (calcium/calmodulin dependent protein kinase II beta)
- CDH15 (cadherin 15)
- CDHR1 (cadherin related family member 1)
- CEP97 (centrosomal protein 97)
- CYP1A1 (cytochrome P450 family 1 subfamily A member 1)
- EEF1D (eukaryotic translation elongation factor 1 delta)
- ERLIN1 (ER lipid raft associated 1)
- GMNN (geminin DNA replication inhibitor)
- GOLPH3L (golgi phosphoprotein 3 like)
- GREM2 (gremlin 2, DAN family BMP antagonist)
- KAT7 (lysine acetyltransferase 7)
- P4HA2 (prolyl 4-hydroxylase subunit alpha 2)
- PDLIM1 (PDZ and LIM domain 1)
- PRY (PTPN13 like Y-linked)
